# Striatum Protein Module pM26 (Darkorange) PMID26900923

Organism: Homo sapiens
Source: Enrichr library HDSigDB Human 2021
Set type: gene signatures collected for Huntington's disease research
Resource: https://www.hdinhd.org/

Genes (90):
- ABCB8 (ATP binding cassette subfamily B member 8)
- ABHD12 (abhydrolase domain containing 12, lysophospholipase)
- ADAM22 (ADAM metallopeptidase domain 22)
- ADPGK (ADP dependent glucokinase)
- AFG3L2 (AFG3 like matrix AAA peptidase subunit 2)
- AGBL4 (AGBL carboxypeptidase 4)
- AIFM1 (apoptosis inducing factor mitochondria associated 1)
- AK4 (adenylate kinase 4)
- AK4P3 (adenylate kinase 4 pseudogene 3)
- AP3S2 (adaptor related protein complex 3 subunit sigma 2)
- APMAP (adipocyte plasma membrane associated protein)
- APOOL (apolipoprotein O like)
- ARHGEF40 (Rho guanine nucleotide exchange factor 40)
- ATP1B1 (ATPase Na+/K+ transporting subunit beta 1)
- ATP1B2 (ATPase Na+/K+ transporting subunit beta 2)
- ATP5MF (ATP synthase membrane subunit f)
- ATP5MG (ATP synthase membrane subunit g)
- ATP5MGL (ATP synthase membrane subunit g like)
- ATP5MK (ATP synthase membrane subunit k)
- AUP1 (AUP1 lipid droplet regulating VLDL assembly factor)
- CAV1 (caveolin 1)
- DHODH (dihydroorotate dehydrogenase (quinone))
- EMC1 (ER membrane protein complex subunit 1)
- EML3 (EMAP like 3)
- ENDOD1 (endonuclease domain containing 1)
- ERP44 (endoplasmic reticulum protein 44)
- FAM162A (family with sequence similarity 162 member A)
- FAM171A1 (family with sequence similarity 171 member A1)
- GBF1 (golgi brefeldin A resistant guanine nucleotide exchange factor 1)
- GHITM (growth hormone inducible transmembrane protein)
- GJA1 (gap junction protein alpha 1)
- IMMT (inner membrane mitochondrial protein)
- IQCB1 (IQ motif containing B1)
- ITGB2 (integrin subunit beta 2)
- KLHL36 (kelch like family member 36)
- LMAN1 (lectin, mannose binding 1)
- LONP1 (lon peptidase 1, mitochondrial)
- LRCH2 (leucine rich repeats and calponin homology domain containing 2)
- MAL2 (mal, T cell differentiation protein 2)
- MTFP1 (mitochondrial fission process 1)
- MYL4 (myosin light chain 4)
- NCEH1 (neutral cholesterol ester hydrolase 1)
- NCLN (nicalin)
- NDUFV1 (NADH:ubiquinone oxidoreductase core subunit V1)
- OGDH (oxoglutarate dehydrogenase)
- OGDHL (oxoglutarate dehydrogenase L)
- P4HB (prolyl 4-hydroxylase subunit beta)
- PDIA3 (protein disulfide isomerase family A member 3)
- PHKG2 (phosphorylase kinase catalytic subunit gamma 2)
- PICK1 (protein interacting with PRKCA 1)
- PISD (phosphatidylserine decarboxylase)
- PODXL (podocalyxin like)
- PPA1 (inorganic pyrophosphatase 1)
- RPL13 (ribosomal protein L13)
- SAMM50 (SAMM50 sorting and assembly machinery component)
- SLC18A3 (solute carrier family 18 member A3)
- SLC25A12 (solute carrier family 25 member 12)
- SLC25A13 (solute carrier family 25 member 13)
- SLC25A25 (solute carrier family 25 member 25)
- SLC25A27 (solute carrier family 25 member 27)
- SLC2A1 (solute carrier family 2 member 1)
- SLC30A1 (solute carrier family 30 member 1)
- SLC30A10 (solute carrier family 30 member 10)
- SLC38A3 (solute carrier family 38 member 3)
- SLC4A4 (solute carrier family 4 member 4)
- SLC6A9 (solute carrier family 6 member 9)
- SMIM8 (small integral membrane protein 8)
- ST7 (suppression of tumorigenicity 7)
- ST7L (suppression of tumorigenicity 7 like)
- STIM1 (stromal interaction molecule 1)
- TARS2 (threonyl-tRNA synthetase 2, mitochondrial)
- TIMM50 (translocase of inner mitochondrial membrane 50)
- TMED10 (transmembrane p24 trafficking protein 10)
- TMED4 (transmembrane p24 trafficking protein 4)
- TMED9 (transmembrane p24 trafficking protein 9)
- TMEM126B (transmembrane protein 126B)
- TMEM222 (transmembrane protein 222)
- TMEM256 (transmembrane protein 256)
- TMX1 (thioredoxin related transmembrane protein 1)
- TOMM40 (translocase of outer mitochondrial membrane 40)
- TOMM40L (translocase of outer mitochondrial membrane 40 like)
- TTYH1 (tweety family member 1)
- UBE2J1 (ubiquitin conjugating enzyme E2 J1)
- VARS2 (valyl-tRNA synthetase 2, mitochondrial)
- VDAC1 (voltage dependent anion channel 1)
- VDAC2 (voltage dependent anion channel 2)
- VDAC3 (voltage dependent anion channel 3)
- VKORC1L1 (vitamin K epoxide reductase complex subunit 1L1)
- VPS11 (VPS11 core subunit of CORVET and HOPS complexes)
- YLPM1 (YLP motif containing 1)

Study: PMID:26900923
